Organism: Rattus norvegicus
Source: Enrichr library DrugMatrix
Set type: genes differentially expressed in rat or human cells and tissues after a compound
Resource: https://ntp.niehs.nih.gov/drugmatrix/

Up-regulated or higher (310):
Tmem14c, Lamtor2, Pon2, Pabir1, Apoc1, Maf, Herpud1, Maf1, Ube2b, Aig1, Hdip1, Col18a1, Atp5mc3, Pigr, Acaa2, Hao2, Exosc5, Prph, Hal, Igfbp2, Ubxn6, Clcn1, Irf7, Adtrp, Babam2,
Nr1i2, Hadh, Pck1, Psmd9, C1qb, Rcl1, Slc37a4, Mgat3, Cyp2e1, Enpp2, Scn4a, Sdhd, Acadvl, Pbld1, Tram1, Akr1d1, Hacl1, Crot, Tspan12, Psmd6, Alb, Rab5if, Sert1, Slc2a2, Tfam,
Lcat, Acaa1b, Cdo1, Klf9, Auh, Gne, Rpl10a, Selenop, Atp5f1d, Ak2, Chchd3, Actr10, Guk1, Amacr, Gpat4, Glod5, Tsen34, Btf3, Glmp, Cldn3, Cyp3a9, Alpk3, Fcgrt, Slc38a3, C1s,
Psmd3, Phb2, Mst1, Smpd1, Tbce, Vps51, Xylb, Cyp8b1, Abcc2, Pccb, Plekhb1, Smagp, Oaf, Asgr2, Akr1c14, Scamp1, Acadl, Emc3, Pcsk7, Baat, Gys2, Ptger3, RGD1561181, Cyp2a2, Sult2a1,
Gch1, Dpys, Bri3, Grpel1, Mtarc1, Kcna2, Pef1, C4bpb, C10h5orf15, Mrps24, LOC120102456, Rai14, Cstb, Mtarc2, Snrnp25, Ppif, Rps17, Plpbp, Ppp4r3a, Apoa1, Tat, Slc25a10, Foxa2, Tmem256, RGD1309362,
Adrm1, Ndufb11, Dusp2, Wbp2, Capn15, Mrps33, Nptxr, Fbp1, Mmp2, Hhex, Nlgn2, Rdh16, Serpind1, Smco4, Polg, Sec11c, Snx3, Gtf2h5, Slc25a30, Pecr, Rrp7a, Mpc1, Eef2, Dhrs7, Cyp3a23-3a1,
Stmp1, G6pc1, Usp5, Ei24, Exosc4, Clu, Retsat, Npm1, Rbp1, Mlycd, Smad5, Lamp1, Depp1, Glul, Acox2, Abhd14b, Sds, Cfi, Glyr1, Rnf130, Lyplal1, Hadhb, Mtch2, Ctbp1, Erlin1,
Pxmp2, Sephs2, Timm13, Hspa8, Vnn1, Cpt1a, F5, Ninj1, Ndufs7, Hmga2, UGT1A6, Plbd2, Mrps5, Hmgb1, Ftcd, Gls2, Psma1, Arf4, Ctsd, Serpini2, Adora3, Stard10, Tacr1, Rbis, Acadm,
Ndufb10, Arf5, Banf1, Mrpl52, Ldhal1, Dapk1, Rnaset2, Usp18, Dcxr, Ndufa5, Ces1e, Plpp3, Camk1, Sars1, Chst10, Micos10, Nop10, Rps19, Il33, Ibsp, Il1rap, C1qc, Abhd2, Slc6a13, Rpl10,
Txndc15, Gjb1, Gnai3, Cmpk1, Cbs, Ugp2, Pfdn5, Selenbp1, Acat1, Lage3, Psmb7, Tyrobp, Asxl1, Tm4sf4, Srsf5, Hbp1, Cpn1, Furin, Tpp1, Esd, Popdc2, Usf2, Itih4, Klf15, Fez2,
Papss1, Serpina11, Acads, Vdac2, Faap24, Chpt1, Serp1, Gdi2, Cebpa, Hoga1, Selenow, Gabarap, Cpt2, Bsg, Ahcy, Timm10, Slc27a2, Atp5f1a, Ak3, Timm23, Hsd3b7, Hsd17b2, Pop5, Lamp2, C5h1orf50,
Rnd2, Inhbe, Cisd1, Hnrnpa1, As3mt, Clta, Rpsa, Ndfip1, Mgmt, Decr1, Cuta, Pold4, Acbd6, Cela1, Hsbp1, Etfb, Hsd17b10, Rnase4, Tmed2, Pld2, Oas1k, Churc1, Jade1, Fmo3, Fmo5,
Nit2, Pgap6, Hibadh, Akt1, Slpi, Perp, Klkb1, LOC679725, Cyp2c6, Ghdc

Down-regulated or lower (290):
Aadac Abcb11 Abcc6 Abhd17c Acly Acox1 Acsl1 Acsl3 Acsl4 Acss2 Acta2 Adh1c Aifm1 Akr1a1 Akr7a3 Alad Alg5 Ankrd13c Aox1 Apcs Apoa2 Arhgef19 Arl8b Atf3 Atp5mc1
Atp5po Atp6ap2 Avpr1a Bach1 Bckdhb Bkgd Bmal1 Bnip3l Btg2 Bzw1 C13h1orf115 C2 C9 Ca3 Calm2 Carhsp1 Ccdc47 Ccl6 Cd14 Cd302 Cd74 Cdc42 Cdh1 Cdh17 Cdv3l1
Ces1c Chka Cideb Clk4 Clpx Cmbl Coa5 Comt Copz1 Cox19 Cox5a Cpb2 Creg1 Crem Csad Csrp1 Cth Ctsc Cycs Cyp1a2 Cyp2c11 Cyp2c22 Cyp2f4 Cyp3a18 Cyp4f6
Cyp51 Dab2ip Ddc Dhtkd1 Diaph1 Dio1 Dlc1 Dnajc3 Dnase1l3 Uox Dnpep Dpagt1 Dpp4 Dusp3 Dync1i2 Dync1li2 Ebp Echdc1 Echdc2 Ehhadh Eif2s1 Eif4g2 Eif5 Enc1 Enpep
Enpp3 Ephx1 Ephx2 Erp29 Ethe1 F10 Fabp7 Fads1 Fads2 Fam98a Fasn Fetub Fgb G0s2 Gars1 Gbe1 Gck Gckr Gclc Gclm Gda Glyatl2 Gnb1 Gnmt Grhpr
Gsta2 Gstm1 Gsta3 Hmgcs1 Hmgn1 Hnrnpk Hp Hprt1 HSD3B Hspa5 Icam1 Idi1 Insig2 Ip6k1 Isca2 Itih3 Itpa Kank1 Khk Pnp Kynu Lgalsl Lipc Lman1 LOC100125365 LOC120101643
LOC302085 LOC685548 Mal2 Maob Map2k5 Marchf6 Mat1a Mbl1 Mgat4b Mgst1 Mif Msmo1 Mvd Myadm Ndufb8 Nfe2l2 Nme2 Nnt Notch2 Nr1h4 Nrep Nsdhl Nsun2 Orm1 Osbpl9
Otc P4hb Papss2 Parp16 Pdia3 Pdia5 Pdk4 Pdlim1 Pemt Pfkfb1 Pgam1 Pgk1 Pgrmc1 Pgrmc2 Pitpnb Pmvk Pnpla2 Pnrc1 Pon1 Ppa1 Ppp1r3c Prdx1 Prkd3 Prodh2 Psme4
Pts Pttg1ip Pxmp4 Rarres2 Rcbtb2 Rdh11 RGD1565157 Rnf8 Rpl12 Rpl32 Rpl39 Rpl6 Rps11 Rps20 Rps6 Rraga RT1-Da Sar1b Scarb1 Scp2 Sdhb Secisbp2l Serpina10 Serpina3c Serpina3n
Shmt2 Sigmar1 Slc10a1 Slc16a1 Slc22a18 Slc22a7 Slc34a2 Slc39a4 Slco2b1 Snw1 Sod1 Sod2 Sorbs1 Sparc Spcs3 Spp2 Sptbn1 Srd5a1 St3gal6 Stac3 Stat3 Stmn1 Sts Stt3b Sub1
Sult1a1 Sult1e1 Dst Sumo3 Tardbp Tars1 Tfrc Tgm2 Tgoln2 Tmbim6 Tmed10 Tmed7 Tmed9 Tmem50a Tmem97 Tsc22d1 Tsku Tst Ttc13 Tuba1b Tubb4b Tubb5 Txn1 Ubl3 Ubqln1
Ugdh Ugt2b15 Upb1 Urah Uso1 Vegfa Vkorc1 Vtn Wfdc2 Xpo7 Yipf1 Zfp354a Zfp36l1 Znrf1

Gene list: 2378-Tetrachlorodibenzo-P-Dioxin-0.0007 mg/kg in CMC-Rat-Liver-5d
